Organism: Homo sapiens
Source: Harmonizome dataset LINCS L1000 CMAP Chemical Perturbation Consensus Signatures
Set type: small molecule perturbation
Association: gene-small molecule associations by differential expression of gene following small molecule perturbation
Measurement: gene expression by L1000 assay

Increased expression (196):
DLX5, ZDHHC4, ITGA10, DLL3, PRAME, DLX6, HS3ST1, CLEC5A, FOXG1, FGGY, PDGFC, ICA1, PRDM13, POU4F1, ATP12A, IL1R1, N4BP2L2, CFD, CHCHD2, ANXA11, SCGB1A1, ATP6V1F, ALOX12, PYGO1, SEMA4F,
CTSB, PLP2, MR1, CRYL1, CCT6B, SNX13, AEBP1, F3, COASY, CBFA2T2, PHEX, ARNT, NOTCH2, TXNRD3, PRRX1, INSL4, STX4, KRT15, ZNF516, CCNO, HGSNAT, PSMB1, MRTFB, DYNLT1, RPL10L,
GGA2, FAM149A, PDCD6, RPA2, PATJ, GSTO1, DGKG, IFNB1, DNALI1, ACAN, ISG20, ALOX15, GNPDA1, RNASE1, PIR, DHX8, PCDHGA9, POM121L9P, TMEM127, THBS3, SLC26A10P, PHF10, EIF2AK2, HOXD11, CYP2F1,
TPD52L1, CRYM, CIB1, IFT56, B4GALT5, ZNF778, NXF2, CA8, DCLRE1A, F13A1, COQ3, SIRPG, MMP19, NDUFAF3, CXCR3, PSMB4, CTPS2, SMARCC1, MTCH2, YIPF2, SDHC, MARCO, ZC2HC1C, LRBA, NENF,
RGS20, EYA1, TRIM38, LTBP1, RAB22A, NIPSNAP2, MRS2, SSTR4, ROR2, EMP1, DECR1, PARP3, FKBP10, SLC11A1, CLMN, HBB, ACVR1, GLUL, S100A4, IFT122, KDM7A, NIT1, KIF13A, APOD, MAD2L1BP,
TSSK1B, WASF2, TRANK1, F5, LGSN, GRP, SUSD5, TPTE, EPHB1, CRB1, BZW1, ALOX5, OSGIN2, KLRC3, LCMT1, RBMX, ARSB, KIF25, PLEKHA6, LTBP2, KIF5C, ENTPD3, MITF, AKAP12, BAZ1A,
CST6, FAT1, IL16, LRRC36, MTMR1, GALNT11, LHFPL2, CHPF2, IL13RA2, COL11A2, ESPL1, NDUFB2, METTL9, STRA6, AQP1, MMP13, LANCL2, DLGAP1, GUCY1B2, ARNT2, CTDSP2, WNT5B, EFHC1, FAM20B, COPZ2,
PDYN, PPP4R4, ADAMTS2, POLR1E, IKBKB, ZNF75D, PFDN5, SLC20A2, COMP, POLR1C, CTLA4, DPEP2, WTAP, ID4, GALE, DPT, ELF3, PHKA1, CLK2, LRP1, PEX11A

Decreased expression (201):
MZB1, TNNT2, TNFRSF17, CCL11, MYOG, INTS13, GNPAT, CHGA, CYTH4, MYF5, EPB41L3, PIN1, OLFML2A, FABP2, FLT3, TBCE, RNPS1, CELF2, ZNF536, PPP2R2B, CRHBP, AASS, ZBTB7A, RGS5, TRPV5,
SLC17A6, UBE2J1, ATP1A3, FANCL, EDNRB, CALHM2, MYH8, MYH3, CCND1, SCARF1, SLC17A1, DPP4, GCDH, LAT2, RGS19, FLT1, TASL, RTN2, INTS3, TEK, LHPP, ACE2, CCDC28B, KLHL4, PCBP3,
BORCS8, KCNK12, CHRNA1, CDC42EP1, DMAC2, FGL2, TUBBP5, UGT2A3, RNF220, CD300A, PLK2, CNTNAP2, ZBTB38, RIMBP2, RIN2, BAG3, APLP1, KHDRBS3, VAMP1, COL4A1, TLE1, LIPG, FAM30A, NECTIN3, TSLIG3A,
PRKCA, ALAD, SAMD4A, USP48, MEST, STAC, DNMT3B, CHODL, MICAL1, UTP20, FLRT2, ITGA4, IL36G, URB2, GNA14, CCDC198, IL15, NR1H2, MTA1, ZNF197, CDH15, RCBTB2, DIPK1A, VIP, GATA6,
CDR2L, CTNND1, TBC1D31, RAPGEF4, SH3YL1, MCAM, EFNB1, ABCA2, ZSWIM1, CLEC1A, LILRA2, DNAJB6, UAP1L1, MARK4, ABCB9, RIC8B, RUNX1T1, JCHAIN, ELF2, YARS2, CSDC2, TOX, ART4, GIMAP6, ARID4B,
RAB33B, CNR1, KDR, NARS1, CD200, RITA1, SLAMF7, LMTK1, PPP2R5E, STMN2, AKT3, AUNIP, GJD2, SAMHD1, FBXW2, TBC1D29P, BCAT1, LDB2, NEFM, NPDC1, GRK5, ATG10, TH, LCP2, TIMM44,
IRF8, MACF1, PPP2R5B, ABCB1, DDX49, CACTIN, ITGA1, EDEM1, SKP2, ATG3, RAP1GAP2, RPH3A, MAP3K13, PHF24, MINDY2, PRDM14, TEX14, GNA11, ATP8A1, VPS8, COL4A2, TSPAN12, ADGRL2, SCN2B, OTOR,
EDIL3, PRUNE2, CDC42EP4, NAT9, CLDN6, OAS3, RGN, VPREB1, PFKM, HMHB1, FLT4, CDH5, RET, CRYGD, ERC1, SMIM7, SLC7A9, PPP2CA, IRF1, ISG15, ZNF668, USP32P2, CDK6, CDKL1, NUDT15,
STIP1

Gene list: BRD-K75724196
